tomatidine
Homo sapiens, DSigDB

Evidence: expression signature from Connectivity Map microarrays

Up in PC3 cells (1):
MT1M
